Gene list: CPC004 HCC515 24H-vorinostat-10.0
Species: Homo sapiens
Database: Enrichr library LINCS L1000 Chem Pert
Set type: genes differentially expressed after treatment with a drug or compound
Resource: https://clue.io/

Up-regulated or higher (184):
ACAT2, ACOX1, ACOX3, ADCYAP1, ADSL, AKR1C2, ALDH3A2, ALMS1, ALPG, AMZ2, ANGEL2, ANKRA2, ANXA2P2, ANXA7, APBB2, APLNR, APMAP, APOE, AQP4, ARG1, ASIP, ATN1, ATP6V0A2, ATXN2L, BABAM2,
BAIAP3, BAP1, BCL7C, BEST2, BIN3, BMP15, BNC2, C1QA, C1QB, C2CD3, CA5BP1, CAMK2B, CASQ2, CCKBR, CCNA1, CCNA2, CCND2, CDC14B, CDC42BPA, CDKN2A, CDKN2D, CEP72, CFH, CHERP, CLASP2,
CLEC16A, COL18A1, COL1A1, COL6A3, COLGALT2, COPS7B, COPS8, COPZ2, CRH, CSF2, CTNNA1, CTSS, CXCL3, CXCL5, CYP2E1, DCAF11, DDB1, DECR2, DHRS12, DNMT3L, DPM2, DPT, DR1, DRD1, DST,
DTNA, DTX2, EI24, ELK1, ELP4, ENPP1, EPS8L1, ETAA1, ETV2, FAM168A, FAM174C, FBXO24, FERMT2, FNDC3B, FRS2, FZD9, GADD45A, GALR2, GATD3, GHR, GK, GNAI3, GOLGA1, GSTM1, GTF2E2,
GUCY1B1, GUCY1B2, H2AX, HAVCR1, HIGD1B, HLA-DRA, HLA-F-AS1, HMGXB4, HMOX2, HOMER3, HSPA1L, HSPH1, HTR5A, IFT122, IGHM, IL13RA1, IL6ST, ITGA2, ITGA8, ITGB3, ITGB4, KCNJ5, KCNQ1, LMO4, LOC100170939,
LSM14A, LST1, MACROH2A1, MAP2K2, MARS1, MEIS3P1, METTL4, MPIG6B, MTMR7, MYNN, NBR1, NCR3, NEU2, NOTCH1, NPM1, NR2F6, NSG2, P2RX5, PACSIN3, PAGR1, PKP3, PLPBP, PMPCA, PNLIPRP2, PNP,
PPP1R3D, PRDX3, PROS1, PTPRC, PTPRF, RAB3GAP2, RAD50, RARB, REX1BD, RNH1, RPAP1, SDHAF3, SEPTIN6, ST3GAL6, STK10, STUM, TAF1A, TAF7L, TAF9B, TBC1D9B, TCP11L1, TEDC2, TMEM230, TRIM2, VCAM1,
VWA7, WASHC3, WWC2, XK, ZKSCAN4, ZNF586, ZNF821, ZNF862, ZNF91

Down-regulated or lower (227):
ABCE1 ACOT13 ACSL5 ACTB ACTR5 ADAM5 ADAMTS7 ADAMTS9 ADCY1 ADD3 ADGRE3 AKR1C1 AKT3 ALMS1 ALOX12 ALX3 AMD1 AMH ANK1 ANKHD1 ANKLE2 ANKRD12 ANKRD27 ANXA3 ANXA5
AP1M2 AP2S1 APAF1 APP APPBP2 ARHGAP26 ARHGDIB ARHGEF10 ARHGEF40 ARL1 ARMC8 ARSB ASB1 ASGR1 ASNS ATP5MJ ATP6AP2 ATP6V0A1 ATP6V0A4 ATP6V0C ATP6V1A ATP6V1D ATP9A AURKA BACH1
BAD BCL6 BICD2 BIN1 BTN3A1 C2CD2 C3 C7 CACNA1I CACNB1 CACNG2 CAD CALML3 CALU CAMK2G CAMSAP1 CASK CASP10 CCL18 CCL5 CCNF CD207 CD47 CD84 CDC16
CDC42EP3 CDH18 CDHR5 CDKL5 CDV3 CES3 CGREF1 CHAT CHD7 CHRNA4 CIRBP CLCN3 CLDN9 CLINT1 CNOT4 COA1 COL10A1 COL11A1 COL16A1 COL4A6 COL5A1 COMT CROCC CTAG2 CTNND1
CTRL CYP2C9 CYP2D6 DAXX DBN1 DCAKD DDOST DDX18 DEGS1 DGKA DLX4 DNAH9 DNAJC6 DSCC1 DUSP3 DUSP4 EED EHBP1 EHMT1 EIF2AK1 EIF4G1 ELAC1 ELF4 ELF5 ELMO1
ENOPH1 EPHA4 EPO EPRS1 ETF1 F3 FAM13A FBXW4P1 FERMT2 FGF18 FGFR2 FOLH1 FOXI1 FRAT1 FRAT2 FTSJ1 FUBP1 FXYD3 G6PC2 GABRA5 GABRG2 GAS2 GATA3 GFI1B GK
GLRX GMIP GNAS GNPDA1 GORASP2 GPATCH3 GPR25 GPX7 GSTA1 GTF2A1 GTPBP4 GUCA2B GUCY1A2 H2AC8 H2AZ2 H2BC5 HAMP HNF4A HNRNPC HOMER3 HOXC4 HROB IKBKE IL1B ITGB5
JMJD6 KDELR2 KHDC4 KIF14 LAGE3 LINC01565 LSR MNAT1 MVB12B NENF NIPSNAP1 NPAS1 NR1H2 NUDT7 OXCT1 PCM1 PHKB PLSCR2 PLXNA1 PRDX6 PSME2 PTPRC PUF60 RAB3GAP1 RFC2
RFX5 RPL18 RPN1 SATB1 SGF29 SH3BP5 SHB SIKE1 SKIC2 SLC22A1 SLC3A2 SMNDC1 SOX11 SPTAN1 SSTR3 STAT5B TCERG1 TFDP1 TIMM17B TRAM2 TUBB6 UBE2L6 UBE3B UTP25 VPS72
XBP1 ZC2HC1C
